SA-1456570
Homo sapiens, Enrichr library LINCS L1000 Chem Pert Consensus Sigs

Set type: genes differentially expressed after treatment with a drug or compound
Resource: https://maayanlab.cloud/sigcom-lincs/#/Download

Up-regulated or higher (246):
A2M, ABCC4, ABHD11, ABHD2, ACAN, ADARB1, ADCY1, ADM, AGO1, ALAS2, ALB, ALDH5A1, ALDOA, ALOX5, ANKRD28, APLP2, APOA2, APOB, ASPH, ATF3, ATG16L1, ATP6V0A4, ATP8B1, BAALC, BAD,
BLNK, BUD31, CA10, CA8, CACNA1D, CADPS2, CAST, CCSER2, CD1B, CD59, CD83, CD9, CEACAM5, CEMIP, CES3, CHN1, CIB1, CLDN4, CMPK1, COG2, COG5, COL4A3, COLGALT2, CP, CRISPLD2,
CRKL, CRYBG1, CRYZL1, CSTA, CXCL8, CYB561, CYP1B1, CYP2J2, CYP4B1, DAB2, DLD, DOCK9, DOP1B, DSP, ECM1, EGFL6, EHF, EIF3G, EIF5B, EMP1, ENAH, EPB42, EPHA3, EPS8, ESRP1,
EYA2, FABP7, FAXDC2, FGFR1, FTH1, FUCA1, FXYD3, GABRP, GALNT12, GALNT3, GNAS, GNL2, GOLGA8A, GOLM1, GOLPH3L, GPR17, GPRC5B, GRB7, GSDMB, GSTA1, GTF2H3, HEBP2, HEPH, HEY2, HILPDA,
HLA-DRA, HMBS, HMG20B, HMGCS2, IER5, IGFBP1, IL17RB, IQCK, ITGBL1, KRT13, KRT15, KRT19, LBP, LDHB, LEF1, LGALS3, LRBA, LTF, LUM, LYZ, MAF, MAGEA12, MAGEA3, MAGEA6, MAGED1,
MAMLD1, MAP7, METAP1, MFAP3L, MID1, MLF1, MMP1, MREG, MSMB, MXI1, MYBL1, MYBPC1, MYO6, NCALD, NDE1, NEBL, NFATC3, NFS1, NKX3-1, NME4, NOTCH2NLA, NPIPB3, NPL, NTRK2, NUPR1,
OLIG2, PABPC4, PDE9A, PERP, PGAP3, PID1, PIK3CA, PIP, PLA2G15, PLCB4, PLEKHA5, PLIN2, POLG2, POLR1C, PPFIBP2, PPIH, PPOX, PPP1R14B, PPP1R3C, PPP3CA, PRAME, PRKD3, PTPRD, PTPRF, PVALB,
QPCT, RAMP1, REPIN1, RGCC, RGS10, RND3, RNF128, RPIA, RUFY2, S100A14, S100A8, SAT1, SCD, SCD5, SCGB1A1, SCRG1, SELENOP, SEMA3C, SEMA5A, SERPINF1, SFTPA2, SLC1A4, SLC2A1, SLC2A10, SLC35A3,
SLC38A1, SOD1, SOHLH2, SORL1, SPINK1, SPON1, SRPK2, SSX1, STAG3, STK39, SYCP2, SYNM, SYT17, TACSTD2, TAOK1, TCEAL9, TEX10, TF, TFF3, TGFBRAP1, TIMM9, TIMP3, TM9SF3, TMEM255A, TMPRSS2,
TPTE, TRIM2, TTC3, TUBB2A, TXNDC9, UAP1, UBE3C, UPK1A, UPK1B, VAMP8, VDAC3, VTCN1, WDR45, XK, XYLT1, ZBTB18, ZBTB20, ZNF160, ZNF395, ZNF652, ZNF721

Down-regulated or lower (243):
ABCA8, ABL1, ACADVL, ACTB, ACTN1, ACTN4, ADAMTS1, ADAMTS3, ADGRL2, ADH1B, AHNAK2, AKAP12, ALCAM, ALDH3A2, ANP32E, AOX1, APLP1, AQP3, ARG1, ASAP2, ATP11B, BCAT1, BCHE, BID, BIN1,
BSG, BST2, CA12, CACNA2D2, CALD1, CALML5, CAVIN2, CD200, CD38, CD93, CDC42BPB, CDH2, CDKN2A, CDSN, CFB, CHD9, CHEK1, CLEC10A, CLEC2B, COCH, COL4A2, COL4A5, CPB1, CPM, CSRP1,
CST3, CST6, CTSG, CUX2, CXCL11, CXCL14, CXCL9, CYBC1, DCK, DCLK1, DDOST, DHCR24, DPP4, DPYD, DSC1, DSG1, DUOX1, DYSF, EDN1, EFEMP1, EIF5A, ELL2, EMC6, ENC1, ENG,
EREG, ETS2, F3, FABP4, FADS2, FCGRT, FGL2, FKBP11, FKBP1A, FLG, FLI1, FLNA, FLRT2, FLRT3, FRMD4B, GAL, GALNT2, GATM, GBP1, GCH1, GGCT, GGH, GNAI1, GNB1, GPX3,
HLX, HSD11B1, HSPB8, ID4, IFI16, IFI27, IFITM2, IGHMBP2, IGLL1, IL2RG, IL32, IL6ST, ITFG1, ITM2A, KCNK5, KIF14, KLHL7, KLK10, KLK5, KLK6, KLK7, KRT1, KRT2, LAMC1, LAMP5,
LAPTM4B, LCE2B, LDB2, LGALS3BP, LGALS8, LILRA2, LIPG, LSM5, LY6G6C, MAPK6, MAT2A, MCOLN1, MCTP1, MEIS2, MFAP2, MFNG, MPDU1, MSN, MTUS1, MYL9, MYRF, NCF4, NCKAP1L, NDEL1, NELL2,
NID1, NKG7, NR1H2, NRGN, NRP1, NSG1, NUCB1, OXA1L, P2RY14, PCSK2, PDE2A, PFN1, PGC, PLAAT3, PLK2, PLS3, PLSCR3, PLXNA2, PPP1R13B, PRKACB, PRMT1, PRTN3, PSAT1, PSMB6, PSTPIP2,
PTGER4, PTX3, PXDN, RAPGEF5, RBP1, RBP4, REC8, RER1, RFTN1, RGS4, RHOBTB1, RIMS3, RNF167, RP2, RPA3, S100A2, SACS, SEC23A, SERPING1, SLA, SLAMF7, SLC39A14, SLC39A8, SLC47A1, SLPI,
SLURP1, SNAPC1, SNRK, SNRPB, SPART, SPIN1, SQLE, SRC, SRM, SST, STAT1, STIMATE, STOM, STXBP2, TAC1, TAGLN, TAX1BP3, TCEAL2, TEK, TENM3, TGFBR2, THBD, TIE1, TLE4, TLR4,
TMEM230, TMEM259, TMEM45A, TMSB15A, TNS1, TP53BP1, TPBG, TSPAN13, TSPAN8, TUBA4A, TYMP, UBE2G1, VAMP2, VLDLR, WASHC5, ZBTB16, ZFAND5, ZMIZ1
